BRD-K72451865_-666_A375_6.0_h_10.0_um
Homo sapiens, Harmonizome dataset LINCS L1000 CMAP Signatures of Differentially Expressed Genes for Small Molecules

Set type: small molecule perturbation
Association: gene-small molecule associations by differential expression of gene following small molecule perturbation
Measurement: gene expression by L1000 assay

Increased expression (42):
- 1060P11.3
- AKAP9 (A-kinase anchoring protein 9)
- AREG (amphiregulin)
- ARHGEF2 (Rho/Rac guanine nucleotide exchange factor 2)
- CAST (calpastatin)
- CCNG2 (cyclin G2)
- CD9 (CD9 molecule)
- CHIC2 (cysteine rich hydrophobic domain 2)
- DDIT3 (DNA damage inducible transcript 3)
- DDIT4 (DNA damage inducible transcript 4)
- DEPP1 (DEPP autophagy regulator 1)
- EFEMP1 (EGF-like fibulin extracellular matrix protein 1)
- EGFR (epidermal growth factor receptor)
- FHL2 (four and a half LIM domains 2)
- HMOX1 (heme oxygenase 1)
- HOXB2 (homeobox B2)
- HSP90B1 (heat shock protein 90 beta family member 1)
- IGFBP3 (insulin like growth factor binding protein 3)
- IL1RAP (interleukin 1 receptor accessory protein)
- JAG1 (jagged canonical Notch ligand 1)
- JCHAIN (joining chain of multimeric IgA and IgM)
- LGALS3 (galectin 3)
- MPO (myeloperoxidase)
- MT1E (metallothionein 1E)
- MT1F (metallothionein 1F)
- MT1G (metallothionein 1G)
- MXI1 (MAX interactor 1, dimerization protein)
- MYC (MYC proto-oncogene, bHLH transcription factor)
- NT5E (5'-nucleotidase ecto)
- PCMTD2 (protein-L-isoaspartate (D-aspartate) O-methyltransferase domain containing 2)
- PDGFRA (platelet derived growth factor receptor alpha)
- PHLDA1 (pleckstrin homology like domain family A member 1)
- RIOK3 (RIO kinase 3)
- SFRP1 (secreted frizzled related protein 1)
- SLC6A8 (solute carrier family 6 member 8)
- STC2 (stanniocalcin 2)
- TRIB3 (tribbles pseudokinase 3)
- TTN (titin)
- USP3 (ubiquitin specific peptidase 3)
- VCAN (versican)
- VEGFA (vascular endothelial growth factor A)
- ZNF589 (zinc finger protein 589)

Decreased expression (34):
- DNAJA1 (DnaJ heat shock protein family (Hsp40) member A1)
- NUAK1 (NUAK family kinase 1)
- TSPYL5 (TSPY like 5)
- ROBO1 (roundabout guidance receptor 1)
- DHRS2 (dehydrogenase/reductase 2)
- CEMIP2 (cell migration inducing hyaluronidase 2)
- ALDH3A1 (aldehyde dehydrogenase 3 family member A1)
- SLC39A8 (solute carrier family 39 member 8)
- HSPA1A (heat shock protein family A (Hsp70) member 1A)
- UCHL1 (ubiquitin C-terminal hydrolase L1)
- NTRK2 (neurotrophic receptor tyrosine kinase 2)
- MAT2A (methionine adenosyltransferase 2A)
- MTF2 (metal response element binding transcription factor 2)
- LMO2 (LIM domain only 2)
- SPINK1 (serine peptidase inhibitor Kazal type 1)
- ELOVL6 (ELOVL fatty acid elongase 6)
- AURKB (aurora kinase B)
- SCG5 (secretogranin V)
- H2AX (H2A.X variant histone)
- BAG3 (BAG cochaperone 3)
- CXCL5 (C-X-C motif chemokine ligand 5)
- DLK1 (delta like non-canonical Notch ligand 1)
- COPS7A (COP9 signalosome subunit 7A)
- AURKA (aurora kinase A)
- S100P (S100 calcium binding protein P)
- DNAJB6 (DnaJ heat shock protein family (Hsp40) member B6)
- CPE (carboxypeptidase E)
- EVI2A (ecotropic viral integration site 2A)
- MARCKS (myristoylated alanine rich protein kinase C substrate)
- DNAJB1 (DnaJ heat shock protein family (Hsp40) member B1)
- CCNB1 (cyclin B1)
- PLXNC1 (plexin C1)
- PSRC1 (proline and serine rich coiled-coil 1)
- HHEX (hematopoietically expressed homeobox)
